Organism: Homo sapiens
Source: Enrichr library LINCS L1000 Chem Pert
Set type: genes differentially expressed after treatment with a drug or compound
Resource: https://clue.io/

Up-regulated or higher (75):
- ACAA2 (acetyl-CoA acyltransferase 2)
- ACTB (actin beta)
- ACTL7A (actin like 7A)
- ADAMTS8 (ADAM metallopeptidase with thrombospondin type 1 motif 8)
- ADAR (adenosine deaminase RNA specific)
- ADRA2A (adrenoceptor alpha 2A)
- ADRA2B (adrenoceptor alpha 2B)
- AGRN (agrin)
- AKIRIN2-AS1
- AKT1 (AKT serine/threonine kinase 1)
- ANK1 (ankyrin 1)
- ANKRA2 (ankyrin repeat family A member 2)
- AOX1 (aldehyde oxidase 1)
- APOE (apolipoprotein E)
- ARHGAP19 (Rho GTPase activating protein 19)
- ARHGAP33 (Rho GTPase activating protein 33)
- ATP5MJ (ATP synthase membrane subunit j)
- ATP6V0E1 (ATPase H+ transporting V0 subunit e1)
- BABAM2 (BRISC and BRCA1 A complex member 2)
- BMAL1 (basic helix-loop-helix ARNT like 1)
- CA14 (carbonic anhydrase 14)
- CALU (calumenin)
- CAPN10 (calpain 10)
- CAPRIN1 (cell cycle associated protein 1)
- CCDC144A (coiled-coil domain containing 144A)
- CCDC22 (CCC complex scaffolding subunit CCDC22)
- CCKAR (cholecystokinin A receptor)
- CCR1 (C-C motif chemokine receptor 1)
- CDKN2D (cyclin dependent kinase inhibitor 2D)
- CDO1 (cysteine dioxygenase type 1)
- CFLAR (CASP8 and FADD like apoptosis regulator)
- CGGBP1 (CGG triplet repeat binding protein 1)
- CHRNA4 (cholinergic receptor nicotinic alpha 4 subunit)
- CREB1 (cAMP responsive element binding protein 1)
- CROCCP3 (CROCC pseudogene 3)
- CRTAP (cartilage associated protein)
- DACT1 (dishevelled binding antagonist of beta catenin 1)
- DIO3 (iodothyronine deiodinase 3)
- DPYSL4 (dihydropyrimidinase like 4)
- EN2 (engrailed homeobox 2)
- ERAP1 (endoplasmic reticulum aminopeptidase 1)
- FASTKD5 (FASTK mitochondrial RNA regulator 5)
- GCAT (glycine C-acetyltransferase)
- GNAT1 (G protein subunit alpha transducin 1)
- GOLGA2 (golgin A2)
- GPER1 (G protein-coupled estrogen receptor 1)
- GYG2 (glycogenin 2)
- HBB (hemoglobin subunit beta)
- HCCS (holocytochrome c synthase)
- HOXB8 (homeobox B8)
- HTR5A (5-hydroxytryptamine receptor 5A)
- IFNW1 (interferon omega 1)
- IL12A (interleukin 12A)
- IL17RC (interleukin 17 receptor C)
- LILRA6 (leukocyte immunoglobulin like receptor A6)
- LMF2 (lipase maturation factor 2)
- LRPAP1 (LDL receptor related protein associated protein 1)
- MIA2 (MIA SH3 domain ER export factor 2)
- NOX1 (NADPH oxidase 1)
- NOX4 (NADPH oxidase 4)
- OLFML2B (olfactomedin like 2B)
- PIGB (phosphatidylinositol glycan anchor biosynthesis class B)
- PPP6R1 (protein phosphatase 6 regulatory subunit 1)
- PRKCI (protein kinase C iota)
- PSMD4 (proteasome 26S subunit ubiquitin receptor, non-ATPase 4)
- SASH3 (SAM and SH3 domain containing 3)
- SKIC2 (SKI2 subunit of superkiller complex)
- STK10 (serine/threonine kinase 10)
- SYTL2 (synaptotagmin like 2)
- TAF1D (TATA-box binding protein associated factor, RNA polymerase I subunit D)
- TALDO1 (transaldolase 1)
- TANC2 (tetratricopeptide repeat, ankyrin repeat and coiled-coil containing 2)
- TBC1D9 (TBC1 domain family member 9)
- WASHC4 (WASH complex subunit 4)
- WFDC8 (WAP four-disulfide core domain 8)

Down-regulated or lower (79):
- AASDHPPT (aminoadipate-semialdehyde dehydrogenase-phosphopantetheinyl transferase)
- ACTR5 (actin related protein 5)
- ADCY1 (adenylate cyclase 1)
- ADGRB1 (adhesion G protein-coupled receptor B1)
- ADGRE3 (adhesion G protein-coupled receptor E3)
- ALDH18A1 (aldehyde dehydrogenase 18 family member A1)
- ALDH4A1 (aldehyde dehydrogenase 4 family member A1)
- AMD1 (adenosylmethionine decarboxylase 1)
- ANXA11 (annexin A11)
- APOE (apolipoprotein E)
- ARHGAP35 (Rho GTPase activating protein 35)
- ARL1 (ARF like GTPase 1)
- ASGR1 (asialoglycoprotein receptor 1)
- ATP2C1 (ATPase secretory pathway Ca2+ transporting 1)
- ATRX (ATRX chromatin remodeler)
- ATXN7L1 (ataxin 7 like 1)
- BAHD1 (bromo adjacent homology domain containing 1)
- BECN1 (beclin 1)
- BSPRY (B-box and SPRY domain containing)
- C19orf53 (chromosome 19 open reading frame 53)
- C6orf62 (chromosome 6 open reading frame 62)
- C8A (complement C8 alpha chain)
- CACNA1E (calcium voltage-gated channel subunit alpha1 E)
- CALR (calreticulin)
- CCT3 (chaperonin containing TCP1 subunit 3)
- CDC25A (cell division cycle 25A)
- CDK2 (cyclin dependent kinase 2)
- CEACAM7 (CEA cell adhesion molecule 7)
- CHD9 (chromodomain helicase DNA binding protein 9)
- CHI3L1 (chitinase 3 like 1)
- CIAO3 (cytosolic iron-sulfur assembly component 3)
- CLTCL1 (clathrin heavy chain like 1)
- CNOT4 (CCR4-NOT transcription complex subunit 4)
- CPNE6 (copine 6)
- CR2 (complement C3d receptor 2)
- CROCC (ciliary rootlet coiled-coil, rootletin)
- CRYBB1 (crystallin beta B1)
- DKC1 (dyskerin pseudouridine synthase 1)
- DLK2 (delta like non-canonical Notch ligand 2)
- DNAJC9 (DnaJ heat shock protein family (Hsp40) member C9)
- DSG2 (desmoglein 2)
- DUSP4 (dual specificity phosphatase 4)
- EED (embryonic ectoderm development)
- EFCAB14 (EF-hand calcium binding domain 14)
- EHBP1 (EH domain binding protein 1)
- EML3 (EMAP like 3)
- FOLH1 (folate hydrolase 1)
- GABRG2 (gamma-aminobutyric acid type A receptor subunit gamma2)
- GOLPH3L (golgi phosphoprotein 3 like)
- GUCY1A2 (guanylate cyclase 1 soluble subunit alpha 2)
- GYPA (glycophorin A (MNS blood group))
- H2AC4 (H2A clustered histone 4)
- HFE (homeostatic iron regulator)
- HGF (hepatocyte growth factor)
- HGFAC (HGF activator)
- HMBS (hydroxymethylbilane synthase)
- IGHM (immunoglobulin heavy constant mu)
- JMJD6 (jumonji domain containing 6, arginine demethylase and lysine hydroxylase)
- ME2 (malic enzyme 2)
- MYL9 (myosin light chain 9)
- NIBAN1 (niban apoptosis regulator 1)
- NOTCH1 (notch receptor 1)
- OXCT1 (3-oxoacid CoA-transferase 1)
- PTGER4 (prostaglandin E receptor 4)
- QTMAN (queuosine-tRNA mannosyltransferase)
- RAI14 (retinoic acid induced 14)
- RBM15B (RNA binding motif protein 15B)
- RFX5 (regulatory factor X5)
- SHB (SH2 domain containing adaptor protein B)
- SNCA (synuclein alpha)
- SRC (SRC proto-oncogene, non-receptor tyrosine kinase)
- TENT4A (terminal nucleotidyltransferase 4A)
- TGFBR2 (transforming growth factor beta receptor 2)
- TIMM17B (translocase of inner mitochondrial membrane 17B)
- TMEM259 (transmembrane protein 259)
- TRIB1 (tribbles pseudokinase 1)
- TUBB6 (tubulin beta 6 class V)
- UBE3B (ubiquitin protein ligase E3B)
- YJU2 (YJU2 splicing factor homolog)

Gene list: CPC014 VCAP 24H-BRD-K12105018-10.0
